Organism: Homo sapiens
Source: Harmonizome dataset Tahoe Therapeutics Tahoe 100M Perturbation Atlas
Set type: drug perturbation
Association: gene-drug perturbation associations by differential expression of gene following drug perturbation
Measurement: gene expression by RNA-seq

Increased expression (100):
- LMO7 (LIM domain 7)
- SPTBN1 (spectrin beta, non-erythrocytic 1)
- TPT1 (tumor protein, translationally-controlled 1)
- ANXA2 (annexin A2)
- SMAD3 (SMAD family member 3)
- MYO1E (myosin IE)
- B2M (beta-2-microglobulin)
- VCL (vinculin)
- EGR1 (early growth response 1)
- DNAJC15 (DnaJ heat shock protein family (Hsp40) member C15)
- INTS6 (integrator complex subunit 6)
- EFNB2 (ephrin B2)
- HLA-B (major histocompatibility complex, class I, B)
- LRCH1 (leucine rich repeats and calponin homology domain containing 1)
- LCN2 (lipocalin 2)
- AKAP13 (A-kinase anchoring protein 13)
- CYP3A5 (cytochrome P450 family 3 subfamily A member 5)
- RNF213 (ring finger protein 213)
- EZR (ezrin)
- ERN1 (endoplasmic reticulum to nucleus signaling 1)
- TSC22D1 (TSC22 domain family member 1)
- YWHAZ (tyrosine 3-monooxygenase/tryptophan 5-monooxygenase activation protein zeta)
- TJP1 (tight junction protein 1)
- PABPC1 (poly(A) binding protein cytoplasmic 1)
- ACTN4 (actinin alpha 4)
- C6orf132 (chromosome 6 open reading frame 132)
- GCLC (glutamate-cysteine ligase catalytic subunit)
- SHB (SH2 domain containing adaptor protein B)
- TNFRSF21 (TNF receptor superfamily member 21)
- EXT1 (exostosin glycosyltransferase 1)
- SIPA1L2 (signal induced proliferation associated 1 like 2)
- SEMA4B (semaphorin 4B)
- HSPA5 (heat shock protein family A (Hsp70) member 5)
- HSP90B1 (heat shock protein 90 beta family member 1)
- ELF3 (E74 like ETS transcription factor 3)
- B4GALT5 (beta-1,4-galactosyltransferase 5)
- ASPH (aspartate beta-hydroxylase)
- SDC4 (syndecan 4)
- CTNNA1 (catenin alpha 1)
- GAPDH (glyceraldehyde-3-phosphate dehydrogenase)
- RPL35A (ribosomal protein L35a)
- CTNND1 (catenin delta 1)
- STK24 (serine/threonine kinase 24)
- ANKRD10 (ankyrin repeat domain 10)
- NFAT5 (nuclear factor of activated T cells 5)
- ITGA2 (integrin subunit alpha 2)
- MAP7 (microtubule associated protein 7)
- EIF1 (eukaryotic translation initiation factor 1)
- ZSWIM6 (zinc finger SWIM-type containing 6)
- AREG (amphiregulin)
- RRBP1 (ribosome binding protein 1)
- TMC5 (transmembrane channel like 5)
- BAIAP2L1 (BAR/IMD domain containing adaptor protein 2 like 1)
- DDX5 (DEAD-box helicase 5)
- TNFRSF10B (TNF receptor superfamily member 10b)
- CTNNB1 (catenin beta 1)
- RPL12 (ribosomal protein L12)
- PLAUR (plasminogen activator, urokinase receptor)
- ST14 (ST14 transmembrane serine protease matriptase)
- VPS37B (VPS37B subunit of ESCRT-I)
- TMTC2 (transmembrane O-mannosyltransferase targeting cadherins 2)
- SPAG9 (sperm associated antigen 9)
- SFTPA2 (surfactant protein A2)
- STAT3 (signal transducer and activator of transcription 3)
- TXNIP (thioredoxin interacting protein)
- FZR1 (fizzy and cell division cycle 20 related 1)
- RPS6 (ribosomal protein S6)
- MT2A (metallothionein 2A)
- RPL34 (ribosomal protein L34)
- S100A10 (S100 calcium binding protein A10)
- ARIH1 (ariadne RBR E3 ubiquitin protein ligase 1)
- SERPINB1 (serpin family B member 1)
- ARL6IP1 (ARL6 interacting reticulophagy regulator 1)
- FHL2 (four and a half LIM domains 2)
- RPL23 (ribosomal protein L23)
- DSCAM (DS cell adhesion molecule)
- DNAJC3 (DnaJ heat shock protein family (Hsp40) member C3)
- JUN (Jun proto-oncogene, AP-1 transcription factor subunit)
- GULP1 (GULP PTB domain containing engulfment adaptor 1)
- PERP (p53 apoptosis effector related to PMP22)
- SQSTM1 (sequestosome 1)
- HCN1 (hyperpolarization activated cyclic nucleotide gated potassium channel 1)
- HLA-C (major histocompatibility complex, class I, C)
- MCL1 (MCL1 apoptosis regulator, BCL2 family member)
- SMYD3 (SET and MYND domain containing 3)
- IRS2 (insulin receptor substrate 2)
- TUFT1 (tuftelin 1)
- NFKBIZ (NFKB inhibitor zeta)
- HKDC1 (hexokinase domain containing 1)
- TM4SF19 (transmembrane 4 L six family member 19)
- RPLP1 (ribosomal protein lateral stalk subunit P1)
- ELOF1 (elongation factor 1)
- SEPTIN9 (septin 9)
- MCTP1 (multiple C2 and transmembrane domain containing 1)
- MCU (mitochondrial calcium uniporter)
- KLF5 (KLF transcription factor 5)
- NIBAN2 (niban apoptosis regulator 2)
- HIVEP2 (HIVEP zinc finger 2)
- TM4SF1 (transmembrane 4 L six family member 1)
- POLR2A (RNA polymerase II subunit A)

Decreased expression (100):
- SYNE2 (spectrin repeat containing nuclear envelope protein 2)
- NPSR1 (neuropeptide S receptor 1)
- LYZ (lysozyme)
- FTH1 (ferritin heavy chain 1)
- MBNL2 (muscleblind like splicing regulator 2)
- GMDS (GDP-mannose 4,6-dehydratase)
- ZMYND8 (zinc finger MYND-type containing 8)
- RABGAP1L (RAB GTPase activating protein 1 like)
- BCLAF1 (BCL2 associated transcription factor 1)
- PLA2G2A (phospholipase A2 group IIA)
- TSHZ2 (teashirt zinc finger homeobox 2)
- MAML2 (mastermind like transcriptional coactivator 2)
- ARHGEF38 (Rho guanine nucleotide exchange factor 38)
- PTEN (phosphatase and tensin homolog)
- GRIN2B (glutamate ionotropic receptor NMDA type subunit 2B)
- UBAC2 (UBA domain containing 2)
- ABCA1 (ATP binding cassette subfamily A member 1)
- NAALADL2 (N-acetylated alpha-linked acidic dipeptidase like 2)
- SSH2 (slingshot protein phosphatase 2)
- RBM26 (RNA binding motif protein 26)
- IFIT2 (interferon induced protein with tetratricopeptide repeats 2)
- SCD (stearoyl-CoA desaturase)
- LCORL (ligand dependent nuclear receptor corepressor like)
- CDC42BPA (CDC42 binding protein kinase alpha)
- SPATA13 (spermatogenesis associated 13)
- STK39 (serine/threonine kinase 39)
- MCTP2 (multiple C2 and transmembrane domain containing 2)
- IGFBP3 (insulin like growth factor binding protein 3)
- EGLN3 (egl-9 family hypoxia inducible factor 3)
- EPSTI1 (epithelial stromal interaction 1)
- SYT1 (synaptotagmin 1)
- UTY (ubiquitously transcribed tetratricopeptide repeat containing, Y-linked)
- CCDC146 (coiled-coil domain containing 146)
- MECOM (MDS1 and EVI1 complex locus)
- THOC2 (THO complex subunit 2)
- ATP10B (ATPase phospholipid transporting 10B (putative))
- FNDC3A (fibronectin type III domain containing 3A)
- ZNRF3 (zinc and ring finger 3)
- PCK1 (phosphoenolpyruvate carboxykinase 1)
- NCOA2 (nuclear receptor coactivator 2)
- ARHGAP26 (Rho GTPase activating protein 26)
- PTGR1 (prostaglandin reductase 1)
- MEF2A (myocyte enhancer factor 2A)
- GBE1 (1,4-alpha-glucan branching enzyme 1)
- FNDC3B (fibronectin type III domain containing 3B)
- GOLGB1 (golgin B1)
- CTSD (cathepsin D)
- SNTB1 (syntrophin beta 1)
- CMPK1 (cytidine/uridine monophosphate kinase 1)
- PRELID2 (PRELI domain containing 2)
- STAT1 (signal transducer and activator of transcription 1)
- PRKCA (protein kinase C alpha)
- SCARB1 (scavenger receptor class B member 1)
- ZDHHC20 (zDHHC palmitoyltransferase 20)
- TAS2R14 (taste 2 receptor member 14)
- CSTPP1 (centriolar satellite-associated tubulin polyglutamylase complex regulator 1)
- XRN1 (5'-3' exoribonuclease 1)
- PIAS1 (protein inhibitor of activated STAT 1)
- DYNC2I1 (dynein 2 intermediate chain 1)
- DDX60 (DExD/H-box helicase 60)
- TRIO (trio Rho guanine nucleotide exchange factor)
- SAMD4A (sterile alpha motif domain containing 4A)
- DGKH (diacylglycerol kinase eta)
- MAP3K20 (mitogen-activated protein kinase kinase kinase 20)
- CCNL1 (cyclin L1)
- VOPP1 (VOPP1 WW domain binding protein)
- PMP22 (peripheral myelin protein 22)
- ZCCHC7 (zinc finger CCHC-type containing 7)
- CD46 (CD46 molecule)
- PANK3 (pantothenate kinase 3)
- ALPK1 (alpha kinase 1)
- ZBTB20 (zinc finger and BTB domain containing 20)
- CMIP (c-Maf inducing protein)
- GOLGA4 (golgin A4)
- ZKSCAN1 (zinc finger with KRAB and SCAN domains 1)
- ETNK1 (ethanolamine kinase 1)
- ZMYM2 (zinc finger MYM-type containing 2)
- YEATS2 (YEATS domain containing 2)
- PPP1R12A (protein phosphatase 1 regulatory subunit 12A)
- LRBA (LPS responsive beige-like anchor protein)
- CD2AP (CD2 associated protein)
- RNF149 (ring finger protein 149)
- EXOC1 (exocyst complex component 1)
- NKD1 (NKD inhibitor of Wnt signaling pathway 1)
- DDX60L (DExD/H-box 60 like)
- PDE4D (phosphodiesterase 4D)
- RNF43 (ring finger protein 43)
- FOXB1 (forkhead box B1)
- CDC42SE2 (CDC42 small effector 2)
- RBPJ (recombination signal binding protein for immunoglobulin kappa J region)
- SLC11A2 (solute carrier family 11 member 2)
- PCED1B (PC-esterase domain containing 1B)
- SREK1 (splicing regulatory glutamic acid and lysine rich protein 1)
- FUT8 (fucosyltransferase 8)
- PDIA3 (protein disulfide isomerase family A member 3)
- TPM3 (tropomyosin 3)
- FNIP1 (folliculin interacting protein 1)
- PER3 (period circadian regulator 3)
- N4BP2L2 (NEDD4 binding protein 2 like 2)
- RHOBTB3 (Rho related BTB domain containing 3)

Gene set: Minodronic acid_COLO 205
Minodronic acid perturbation in COLO 205 cell line (Tahoe Therapeutics)
